# Differentially Expressed Genes In HdhQ111 C57BL/6J Mice (Late Age Window) GSE88920

Organism: Mus musculus
Source: Enrichr library HDSigDB Mouse 2021
Set type: gene signatures collected for Huntington's disease research
Resource: https://www.hdinhd.org/

Genes (41):
- Arhgef39 (Rho guanine nucleotide exchange factor 39)
- Pipox (pipecolic acid oxidase)
- Grin3b (glutamate receptor, ionotropic, NMDA3B)
- Gpx6 (glutathione peroxidase 6)
- Ido1 (indoleamine 2,3-dioxygenase 1)
- Adora2a (adenosine A2a receptor)
- Nrn1l (neuritin 1-like)
- Kcng1 (potassium voltage-gated channel, subfamily G, member 1)
- Il2rb (interleukin 2 receptor, beta chain)
- Hrk (harakiri, BCL2 interacting protein (contains only BH3 domain))
- Rprm (reprimo, TP53 dependent G2 arrest mediator candidate)
- Phex (phosphate regulating endopeptidase homolog, X-linked)
- Slitrk6 (SLIT and NTRK-like family, member 6)
- Ddit4l (DNA-damage-inducible transcript 4-like)
- Tmem114 (transmembrane protein 114)
- Pde10a (phosphodiesterase 10A)
- Tnnt1 (troponin T1, skeletal, slow)
- Slc4a11 (solute carrier family 4, sodium bicarbonate transporter-like, member 11)
- Sfmbt2 (Scm-like with four mbt domains 2)
- Cpne9 (copine family member IX)
- Ryr1 (ryanodine receptor 1, skeletal muscle)
- Scn4b (sodium channel, type IV, beta)
- Pcdh20 (protocadherin 20)
- Grm4 (glutamate receptor, metabotropic 4)
- Dmkn (dermokine)
- Tmprss6 (transmembrane serine protease 6)
- Wt1 (WT1 transcription factor)
- Cnr1 (cannabinoid receptor 1)
- Wnt8b (WNT family member 8B)
- Spata21 (spermatogenesis associated 21)
- Tnnt2 (troponin T2, cardiac)
- Krtap20-24 (keratin associated protein 20-24)
- Upb1 (ureidopropionase, beta)
- Sec14l3 (SEC14-like lipid binding 3)
- Krt9 (keratin 9)
- Il17rc (interleukin 17 receptor C)
- Nts (neurotensin)
- Ptpn7 (protein tyrosine phosphatase, non-receptor type 7)
- Clspn (claspin)
- Plk5 (polo like kinase 5)
- Atp6v1c2 (ATPase, H+ transporting, lysosomal V1 subunit C2)

Study: GSE88920
